Organism: Homo sapiens
Source: Harmonizome dataset LINCS L1000 CMAP CRISPR Knockout Consensus Signatures
Set type: gene perturbation
Association: gene-gene associations by differential expression of gene A following perturbation of gene B
Measurement: gene expression by L1000 assay

Increased expression (250):
WASHC4, SPRED2, BEX1, GJA1, CNN3, CHAC1, CEMIP, CA2, SERPINB2, IGFBP5, FABP7, MAP7, ZDHHC6, RGS4, S100P, GATM, CNTN1, GGH, EIF1AY, MT1F, PSAT1, CEACAM1, CXCL8, MT1G, FXYD3,
SLC2A5, MT1E, CLDND1, CADM1, CANX, SWAP70, MET, PCDH9, LMO2, NEBL, PTK2, CXCL2, PTP4A1, H1-0, NPY, GALNT1, MT1M, SCD, ADIRF, TPD52L1, BTF3P11, CHI3L2, SPRY2, TRIM22, TCEAL9,
TSPAN7, RNF167, SOD2, SUCLG2, MYBPC1, SCG5, MT3, LGR5, ASPH, NRCAM, SGK1, AOC1, SLC16A1, RRS1, GPX1, EMP1, PPP1R16B, APLP2, KDM5D, SNAP25, GFAP, S100A10, RIDA, KRT5, MT1H,
ARHGAP29, CTNNA2, DNAJA3, VSNL1, FGF13, ID3, FAM107A, GNG11, TLR4, CALB1, IPO13, P2RX5, EMX2, SATB2, NFASC, PLS3, DLD, CLIC4, LARP6, TACSTD2, LTBP1, CHMP5, NTRK2, ARL8B, SCRG1,
PLP1, TBL1XR1, PMP2, SEL1L3, CSRP3, SPINK1, NPC2, SNAI2, TMEM176A, TARP, ME2, SULT1C2, WEE1, ESRP1, TTN, DKK3, GRIA2, LAMP5, SLC4A4, KCNJ2, PRUNE2, SH3YL1, RND3, SAT1, CDH2,
TSPAN8, BAMBI, IMPA1, ALCAM, ID1, HS2ST1, CLDN10, PDZD8, KLF5, TPD52, MEN1, ITM2C, EREG, IFRD1, PRKD3, TYRP1, ID4, ASCL1, MAP2K1, LXN, MMP1, MYO1B, ABLIM1, LGALS3, HMGCS2,
SHOC2, PRSS3, KBTBD11, ACTA1, RPRD1A, NRN1, BBOX1, ABCD3, DLG1, DNAJB9, SERP1, NMD3, GPM6B, HAL, GLIPR1, SIRPA, ST13, NDUFB5, NUPR1, ADD3, ARPP21, ITGA6, CHI3L1, WIF1, KRT6B,
PRKACB, SST, TGFBI, DAAM1, RABGGTB, NOX1, DAB2, KHDRBS3, PLSCR1, GNAI1, SH3BGR, RHOBTB3, MS4A3, ARNT2, FAIM2, MFAP3L, TOX, FGF1, HSD17B12, RGCC, STAG3, BET1, MARCKS, AQP4, RAB1A,
MRPL13, STX7, LRRC17, CACNA1A, ERAP2, GPR37, RSL24D1, PTPRN2, TSPYL5, TPST2, MT1HL1, PITX3, ARMC1, DYNC1I1, IRS2, STK17A, PPP1R3C, ALDH6A1, RBM7, HOPX, CAST, NAMPT, PSD3, ACADM, HACD2,
MT1X, GPRC5B, HPGD, YWHAH, SELENOT, PLPP1, TSPAN12, CTBS, ENPP2, WWTR1, SLC2A10, LPAR1, TNS3, MOCS2, TMEM176B, IFNGR1, KRT6A, RASGRP3, QKI, CLINT1, SLC35A3, TNNT1, EXTL2, ITGA2, PAX5

Decreased expression (249):
SSBP2, LGALS13, PTGS2, NELL2, GAPDH, MCOLN1, NVL, KRT18, PAK1, DEGS1, STXBP2, GAS1, NQO2, SELENBP1, CASP10, SLIT2, PLBD1, FBP1, S100A9, AKR1C2, ZNF331, CHRDL1, SERPINF1, FBLN1, S100A8,
GABRE, SMC1A, TOX3, FIS1, POR, XIC, ASPN, PBX1, NXN, MYH10, SIDT2, C5AR1, PDGFRL, BST2, APOD, AOC3, CYP4B1, POMZP3, SULT1A1, PIP, SYNGR3, AMDHD2, MTA1, SEMA4C, MAGEA1,
PLEKHO1, MAGEA12, HOXC6, AKR1C1, FAM50A, PCGF2, GREM1, CCR2, NCOA3, BPHL, ITGBL1, FBLN2, SLC25A6, ESR1, IL7R, REEP1, CDKN1B, FZD2, NID1, JCHAIN, TFAP2C, TLE2, FGL2, MYH11, HERC5,
NCF2, TBCD, ALDOA, TMSB15A, BCAS3, SCGB1A1, CMAHP, PLXNA1, CEBPA, CRISPLD2, PSMA7, LSM5, PTGIS, NBEA, SLC5A6, CRABP2, MFAP5, CCL5, TBC1D9, TMEM131L, SLAMF7, RTN1, CYP1B1, AEBP1, PLIN3,
CCR7, NKX3-1, LSM7, PPL, CSAD, HMG20B, SMCO4, EIF3B, CX3CR1, UCKL1, RRAD, PBX3, NIBAN1, NDUFS6, MAEA, CGA, ITM2A, ASS1, SULT1A2, CTPS1, IMPA2, CYTH1, S100A4, ADGRE2, PRR5,
SAMHD1, G6PD, ZNF423, GPX3, NAGK, ZNF586, BUD23, MX2, ATP6AP1, L1CAM, ECPAS, NELFB, GUSB, GALNT6, FABP4, PRPF4, MX1, XPO7, AMIGO2, LPCAT1, JUND, CCL8, P4HTM, SLC6A8, CD1D,
RUNX3, IGFBP1, SERPINB6, B4GALT3, SIX2, CLEC7A, ALDH7A1, CLIC2, TRIP13, MSRB1, PRDX2, MRPL28, GOLGA8A, ECI1, NEFH, DALRD3, PSMD4, TIMM22, ADA, STAT3, POLR2E, IGF1, OBSL1, ATP5F1D, RBL2,
FGFR1, MAGEA3, RAB20, FAAP100, SCGB2A2, ADH1B, CDIPT, IL16, FCGR2A, FASN, FTSJ3, EDNRA, MAGED1, QPRT, CDC20, EHBP1L1, GNA11, THBS2, FCGR2B, LCP1, IGLL1, G0S2, ELAC2, VARS1, SLC43A3,
S100A12, GPX4, TXNIP, ACD, CES1, CPT1A, TENT5C, LSP1, OSR2, FHIP2B, RRAGA, COL10A1, ABCG2, ETFB, TWF2, PNPLA6, PXMP2, KCNMB1, MARCHF8, MAT2A, EDF1, PIM1, SPAG7, UBL4A, TUBB4B,
AKR1C3, HIP1, CDR2, CTBP1, PAFAH1B3, BRD9, PLXNC1, LOXL1, RXRA, ARHGEF18, FCN1, LAMA5, MZB1, MYBL2, SLC19A1, PRMT1, HNRNPM, NAPA, DENND1B, EXOC3, MNT, AURKB, CHFR, PSMC5

Gene set: MEF2A
myocyte enhancer factor 2A. The protein encoded by this gene is a DNA-binding transcription factor that activates many muscle-specific, growth factor-induced, and stress-induced genes. The encoded protein can act as a homodimer or as a heterodimer and is involved in several cellular processes, including muscle development, neuronal differentiation, cell growth control, and apoptosis. Defects in this gene could be a cause of autosomal dominant coronary artery disease 1 with myocardial infarction (ADCAD1). Several transcript variants encoding different isoforms have been found for this gene.[provided by RefSeq, Jan 2010] (NCBI Entrez Gene Database, 4205)
Link: https://ncbi.nlm.nih.gov/gene/4205
